MCF7 FLAVOPIRIDOL HCL 10NM 24H
Homo sapiens, Enrichr library Sciplex Drug Perturbation Signatures 2025

Set type: genes differentially expressed after treatment with a drug or compound
Resource: https://jaspar.elixir.no/

Up-regulated or higher (498):
ABCC3, ABCE1, ABHD17B, ABHD2, ACER3, ACTN4, ADAM10, ADAMTS19, ADAT1, ADIPOR2, ADPGK, AEBP2, AFF4, AGFG1, AGR2, AK8, ALCAM, ALG8, AMBRA1, ANKIB1, ANKRD28, AP1S3, AP3B1, APBB2, APMAP,
APOLD1, APTX, ARHGAP26, ARPC2, ARSG, ASAP1, ASCC3, ATAD2B, ATE1, ATG4B, ATL2, ATOX1, ATP1B3, ATP6V1C1, ATRX, ATXN1, AXIN1, B3GALNT1, BABAM2, BAG1, BAZ1B, BCAS1, BCAS2, BCL2, BICD2,
BOLA1, BRWD1, BZW2, CADM1, CANX, CASK, CBFB, CCAR1, CCDC122, CCDC146, CCDC170, CCDC88C, CCNT1, CD59, CDK7, CDPF1, CDYL, CELSR2, CEMIP2, CEP89, CGGBP1, CHURC1-FNTB, CLDN4, CLNS1A, CLTA,
CLU, COA1, COBL, COL21A1, CREBZF, CSNK2A2, CSPP1, CSTPP1, CUEDC1, DAAM1, DARS1, DCDC2, DEGS2, DEPDC5, DHX36, DLG5, DNAJB6, DNAJC13, DNASE2, DNM1, DNMBP, DOP1B, DSPP, DTNA, DTWD1,
DUSP16, EDN1, EEIG1, EGLN1, EHD1, EIF2A, EIF2AK3, EIF2B2, EIF3A, EIF3E, EIF5B, ELAPOR1, ELF2, ELOF1, ELP2, ENSA, ENTREP1, EPHA4, ERCC6L2, ERRFI1, ESR1, ETFA, EVL, FAM177A1, FBXL5,
FBXO28, FBXO38, FBXO42, FHIT, FLNA, FLNB, FRK, FUT8, FZR1, GATA3, GCH1, GCN1, GDF15, GFUS, GLCCI1, GLRA3, GLS2, GNA14, GPATCH2L, GPHN, GPR107, GPRC5A, GRHL2, GSK3B, GTF2F2,
GULP1, H2BC5, H3C4, HAGH, HDAC8, HEATR5B, HIF1A, HMGN1, HNRNPC, HNRNPU, HNRNPUL1, HOOK2, HSF1, HSP90AA1, HSPD1, IARS1, ICA1, IFT43, IGF1R, INTS2, IPPK, IREB2, IRS2, IST1, ITCH,
ITGB5, ITM2C, JUP, KARS1, KDM5B, KIAA0319L, KIAA0825, KIF21A, KLF3, KLF6, KLF9, KPNA2, KRCC1, KRT13, KRT18, KRT19, KRT8, KRT80, KRT81, KRTAP11-1, LAMA4, LAMTOR1, LARP4, LDLRAD4, LGR4,
LMTK2, LPCAT1, LPP, LRRFIP1, LUC7L, LUC7L3, MACC1, MALRD1, MAN2A1, MAP3K1, MAP3K7, MAPK9, MAPKAP1, MAPKAPK5, MARCHF10, MARCHF5, MASTL, MBNL1, MBOAT1, MCCC2, MDM2, MECR, MPRIP, MRPS34, MRS2,
MRTFA, MYBL1, MYH9, MYL12A, MYL12B, MYO1B, N4BP2L2, NAALADL2, NADK, NAP1L1, NAV1, NCOR1, NDUFAF6, NECAB1, NECTIN2, NEDD9, NELFCD, NFAT5, NFX1, NINL, NKAIN1, NMD3, NOA1, NOS1AP, NPDC1,
NPNT, NPR2, NQO1, NRCAM, NRIP1, NRP1, NT5C3A, NUDCD1, NUFIP2, NUP62, NUP98, NXNL2, OSBPL9, OXR1, PAAF1, PABPC1, PALLD, PALS1, PARD6B, PARN, PAWR, PAXBP1, PBX1, PCED1B, PDCD4,
PDE7A, PDXDC1, PDZD8, PERP, PFDN4, PGCKA1, PGR, PICALM, PIEZO1, PIK3R1, PITPNB, PMS2, POC1B, POLG2, POLR1A, POLR1B, POLR2A, PPIG, PPIL3, PPM1A, PPM1D, PPME1, PPP1R2, PPP2CB, PPP2R2A,
PRCC, PRDX4, PREPL, PRKCH, PRKD2, PRKRIP1, PRPF38B, PRR14L, PRSS23, PSD3, PSMB4, PSMG4, PTCD3, PTK2, PTPN11, PTPN13, PTPRE, PTPRN2, PUS7, RAB10, RAB11FIP1, RAB14, RAD23B, RARS1, RBBP8,
RBM25, RBM4, RBMX, RDX, RHBDD1, RHOBTB3, RHPN2, RIOK3, RNF4, RNFT1, RNPS1, ROBO1, RPL12, RPL23, RPL26, RPL30, RPL37, RPL37A, RPLP0, RPS13, RPS17, RPS19, RPS21, RPS24, RPS29,
RPS3, RPS5, RPS6, RPS6KB1, RUNX1, RXYLT1, SACK1B, SARS2, SATB2, SCAF11, SCARB1, SDC4, SECISBP2, SELENOT, SENP5, SERP1, SERPINA2, SESN2, SETD1B, SETD3, SETD5, SGCG, SH2B1, SH3BP5, SHTN1,
SLC13A3, SLC16A6, SLC19A2, SLC24A3, SLC25A24, SLC25A25, SLC30A6, SLC30A9, SLC35D2, SLC35F5, SLC37A1, SLC38A2, SLC39A6, SLC3A2, SLC6A4, SLC7A2, SLC7A5, SLC9A7, SLMAP, SMAD3, SMCHD1, SMIM14, SOX4, SPATA17, SPATA7,
SPATS2L, SPECC1, SPESP1, SPG7, SPICE1, SPTAN1, SPTSSB, SREBF2, SRGAP1, SRSF11, SSB, ST3GAL1, ST8SIA4, STC2, STK38, SUGP2, SULF2, SURF1, SVIL, SYTL2, SZRD1, TAF15, TAMM41, TANC1, TASOR2,
TATDN1, TBC1D9, TEX14, TGFB2, THOC2, THOC7, TIMP3, TMEM165, TMEM184B, TNRC6B, TOP1, TOR1AIP1, TP53, TP53BP2, TPCN1, TPD52, TPR, TRAPPC6A, TRIM27, TRIM37, TRIM66, TRPM7, TSEN2, TSG101, TSLIG1,
TSPAN15, TTC17, TUBA1C, TUBD1, TXNRD1, UBE2D3, UBE2E1, UBE2G2, UBE2K, UBE2O, UBR1, UGCG, UGDH, UMPS, URB1, USP25, USP36, USP48, UTP4, VGLL4, VIRMA, VTA1, WDR26, WDR43, WDR59,
WIPF1, WSB1, WWC1, WWP1, XKR6, XRRA1, YARS1, ZBTB1, ZC3HAV1, ZCCHC7, ZFAND6, ZFC3H1, ZFP36L1, ZFR, ZKSCAN1, ZMAT4, ZNF217, ZNF627, ZNF75A, ZNFX1, ZNRF2, ZRANB2, ZZEF1

Down-regulated or lower (500):
ABCA12, ABCC5, ACBD6, ADCY1, ADCY9, ADGRV1, ADI1, ADNP, AGO2, AGO3, AHCYL2, AHNAK, AK1, AKAP1, AKAP9, ANK3, ANKRD12, ANKS1B, ANP32B, AP1G1, AP2M1, ARB2A, ARHGAP11B, ARHGAP24, ARID1B,
ARID5B, ARL15, ARMC9, ARSD, ARTN, ASPM, ASXL2, ATAD2, ATP2A3, ATP2B1, ATP5F1E, ATP6AP1, ATP6V0D1, ATP9A, ATRAID, ATRNL1, ATXN7L1, AUTS2, BASP1, BAZ2B, BBX, BCAS3, BCAS4, BIRC6, BMP7,
BPTF, BRAF, BRI3BP, BRIP1, BSG, BTBD7, BTBD9, BTRC, CACNG4, CALM1, CALM2, CALR, CAMK1D, CAMK2G, CAPNS1, CBX5, CCDC125, CCND1, CCNI, CCNY, CCSER1, CCT7, CD24, CD63, CDK5RAP2,
CDKAL1, CDV3, CELF1, CENPB, CENPP, CEP350, CERCAM, CERT1, CHD4, CHD6, CLASP1, CLIC4, CLIP1, CLSTN2, CLTC, CMTM4, COBLL1, COG5, COL18A1, COMMD1, COPE, COX4I1, CRADD, CRYBG1, CTNND2,
CTSD, CUX1, DCAF7, DDB2, DDX17, DDX6, DENND1B, DHCR7, DHRS7B, DHTKD1, DIAPH1, DIDO1, DIP2B, DLG1, DNA2, DNAJC1, DNAJC5, DOCK1, DPYD, DYNC2I2, DYRK1A, EDF1, EEF1A2, EEF1D, EHBP1,
EID1, EIF2AK1, EIF4G3, EMP2, ENO1, ENPP1, ERBB3, ERBB4, ERG28, ESRP1, EXOC6, FAM168A, FANCA, FANCC, FASN, FBP1, FBXL18, FCHSD2, FDPS, FERMT2, FGD4, FGF12, FGF13, FKBP4, FOXN3,
FOXP1, FRMD5, FRYL, FUS, FXYD3, GABPB1, GALNT10, GALNT6, GAPDH, GAPVD1, GAREM1, GATAD2B, GDI2, GFRA1, GLG1, GMPS, GNA12, GNAQ, GNAS, GNB2, GNGT1, GOLGA4, GPATCH8, GPC6, GPR137,
GPR137C, GREB1, GRN, GTF2I, GTF2IRD1, H1-10, H2AZ1, H3-3B, HADHA, HCFC1, HDGFL3, HEATR6, HECW2, HIP1, HIPK1, HIPK2, HIVEP3, HMGB1, HNRNPA1, HNRNPA2B1, HNRNPF, HNRNPK, HNRNPR, HS6ST1, HS6ST3,
HSP90B1, HSPA5, HSPB1, HUWE1, IFI6, INPP4B, IQANK1, IQGAP1, IRS1, ISG15, ITGB4, ITPR2, ITPRID2, JARID2, KAT6B, KDM2A, KIAA1671, KIF13A, KPNB1, KTN1, KYNU, LAMP2, LDLR, LGALS3BP, LIN52,
LLGL2, LMAN2, LMBR1, LMNB1, LMNB2, LOC112694756, LRBA, LRIF1, LRP10, LRP1B, LRP8, LY6E, LYPD6B, MACROD2, MAGED2, MAGI3, MAGT1, MAML3, MAP3K2, MAPK3, MAST4, MAZ, MBD5, MECOM, MED12L,
MED13, MED13L, MEPCE, METTL15, MGST1, MICU1, MKI67, MLLT3, MPG, MPP7, MSI2, MUC1, MUSK, MYCBP2, MYO5A, MYO6, MYO9A, NABP2, NALF1, NBEA, NBEAL1, NCAM2, NCKAP5, NCOA1, NCOA2,
NCOA3, NCOR2, NEBL, NEDD4, NEO1, NHSL1, NIPBL, NIPSNAP1, NOTCH3, NPAS3, NPLOC4, NPRL3, NR2F2, NRG3, NSD1, NSD2, NSMCE2, NTN1, NUCKS1, NUP160, OS9, OSBPL8, P4HB, PARD3, PARD3B,
PARP14, PBRM1, PCSK6, PCYOX1, PDE8A, PDSS2, PDZRN3, PEAK1, PFN1, PHACTR2, PIK3CB, PKM, PKN2, PLCB1, PLCB4, PLEKHA5, PLEKHA6, PLEKHA7, PLOD2, PLXDC2, PMEPA1, POGZ, POTEF, PPDPF, PPIB,
PPM1E, PPP1CA, PPP1R13B, PPP2R5E, PPP3CA, PPP6R3, PREX1, PRIM2, PRKCA, PROC, PRR11, PRRC2B, PTBP1, PTGES2, PTMA, PTMS, PTPRF, PTPRJ, PTTG1IP, PXDN, RAB11FIP3, RAB31, RABEP1, RABGAP1L, RACK1,
RAD51B, RBFOX2, RBM47, RBPMS, RCOR1, RERE, REV3L, RFWD3, RFX7, RGS12, RNF130, RORA, RPL15, RPL18, RPL31, RPLP1, RPRD2, RPS18, RPS2, RPS4X, RPS8, RRBP1, RSRC1, RSU1, RTN3,
RTN4, RXRA, SBNO1, SCAI, SCAMP2, SCD, SCUBE2, SDK1, SEMA3C, SEPHS2, SETBP1, SEZ6L2, SF3B1, SFMBT2, SFPQ, SH3RF1, SHANK2, SHISA9, SIDT1, SIPA1L1, SKA2, SLC25A1, SLC25A29, SLC38A1, SLC44A2,
SMC4, SMG6, SMURF1, SMYD3, SNX14, SOS2, SPATS2, SPIDR, SPNS1, SPOP, SPPL2A, SPPL3, SQLE, SRPK2, ST6GALNAC2, STARD10, STAT1, STK24, STMN1, STRBP, SUMF2, SYNE2, SYT1, TACC1, TAF3,
TANC2, TAOK3, TAPBP, TBC1D32, TBCD, TBK1, TBL1XR1, TCF12, TCF25, TEAD1, TENM3, TENT2, TET2, TFF1, TGOLN2, THADA, THRB, THSD4, TIAM1, TLK1, TM7SF2, TMBIM6, TMCC1, TMED10, TMEM164,
TMPRSS4, TMSB10, TPI1, TPM4, TPST1, TPT1, TRERF1, TRIM56, TSC22D1, TTC28, TTC3, TTLL10, TUBA1B, TUBB, TUBB4B, TXN2, UBA1, UBE2R2, UBE2Z, UBE3A, UBE4B, UBL3, UBR3, UNK, UPF2,
USP32, USP9X, UTRN, UVRAG, VAV3, VPS13B, VPS54, WAPL, WDPCP, WWOX, XBP1, YWHAE, ZER1, ZFAND3, ZHX2, ZHX3, ZIC1, ZMYM2, ZMYND11, ZMYND8, ZNF106, ZNF148, ZNF638, ZNF652, ZSWIM6
